Organism: Mus musculus
Source: Enrichr library Drug Perturbations from GEO
Set type: genes differentially expressed after treatment with a drug or compound
Resource: http://www.ncbi.nlm.nih.gov/geo/

Up-regulated or higher (222):
Dtx1, Zup1, Garem1, Pcmtd2, Bcl6, Adamts6, Lgmn, Snora73a, LOC637260, Camk2b, Kynu, H2-Ob, Pbxip1, Dock9, 6330407A03Rik, Slco1b2, Clic5, S1pr1, Nfkbie, Trmt9b, Crebrf, Igh-VX24, Sh2d4b, Ets2, Fcrla,
Igkv1-135, Xrcc6, Cacnb1, Ramp1, Eps8, Cd69, Malat1, Rnu1b6, Rhoh, Glrx, Atp6v0a1, Tbx6, Snora61, Otub2, Igkv4-68, H2-K2, Zhx2, Snx32, Mir133a-2, Rcan2, Cd72, Hdac8, Rreb1, Id2, Zbtb20,
Mgat5, Igk-V28, Baz2b, Gpr155, Marcks, Spo11, H2-Q5, Ppp1r16b, Lax1, Epsti1, Snx30, Gbp6, Nfat5, B3gnt8, Alpk1, Rag2, Hivep1, Mmp13, Snhg17, Rgs2, Tmtc1, Mir181b-1, Calcoco1, Sbk1, Snord3b4,
Abcb4, Ramp3, Snora74a, Mctp2, Gpam, Clcf1, Aldh3b1, Fam169b, Nyx, Inafm2, Hivep2, Igkv4-59, 2610008E11Rik, Pde10a, Eqtn, Ccr7, Cyria, Snora33, Cav2, Ccpg1, Slc25a18, Micall2, Fbxl12, Snord3a, Kdm7a,
H1f10, Prdm1, Adss1, Casp6, Trp53inp2, Serinc5, Hdac5, Plin2, Grina, Smtnl2, Ms4a4c, Amigo1, Ypel5, Aph1b, Klhl24, Snora73b, Pcdhb17, Rsph9, Capsl, Cd38, Mr1, Cmah, Plin3, Gab1, Lynx1,
Mirt1, Btg2, Clk1, Hk1, Tspan2, Patj, Tmprss3, Tcn2, Coxfa4l3, Il5ra, Wsb2, Ipcef1, Pink1, Igkv6-15, Pcdhb18, Adam19, Poln, Rogdi, Tubb2b, Adamts7, Ccng2, Rmrp, Rhobtb1, Slc6a19, Slc7a7,
Adgre5, Scarna13, Arl5c, Klhl6, Agtrap, Diras2, Rag1, Itga9, Utrn, Il12a, Tcp11l2, H2-Q6, Bmf, Baz2a, Gas7, Igkv4-80, Snora31, Niban3, Igkc, Atosa, B930036N10Rik, Kif17, Dhrs3, Fuca2, Rpl3l,
Natd1, Cerk, Phka1, Arhgap17, Plgrkt, Nr4a1, Pcyt1a, Agpat4, Kdm5b, Slc38a9, Tmem163, Kansl1l, Klrd1, Snora44, Mturn, Pcdhb20, 9330175E14Rik, Slamf7, Tmem71, Cpeb4, H2-T24, Rab43, Herpud1, Gstm1, Ldlrad4,
Mir568, Tgfbr2, Lig4, Sat1, B3gnt2, H2-Q8, Rprl2, Mob4, Acbd5, Dok3, Pgpep1, D130062J21Rik, Slc27a1, Phxr4, Igkv6-20, Dnase1l3, Dclre1c, Grk4, Hmces, Nuak1, Plscr4, Lncpint

Down-regulated or lower (378):
Tubb3, Heatr1, Acot7, Cited2, Pals2, Ppa1, Dctd, Chac1, Timm9, Suv39h2, Fam72a, Sdf2l1, D4Ertd617e, Bank1, Exosc2, Phgdh, Spry1, Fastkd1, Hsd17b12, Cad, Mybbp1a, Mir19a, Pcgf6, Lig1, Alg8,
2410002F23Rik, Crhbp, Agpat5, Mfsd2a, Rad51, Mphosph10, Ddx21, Zdhhc2, Adk, Aimp2, Umps, Prmt7, Prmt1, Gpm6a, Utp20, Tars3, Rpf2, Pycr3, Exosc7, Relt, Nampt, Dkc1, Syce2, Ydjc, Nsun2,
Bckdhb, Crisp1, Thyn1, Srm, Polr1a, Guk1, Fam162a, Lif, Atic, Prnp, Npm3-ps1, Noc2l, Polr2l, Dus4l, Zmynd19, Dnph1, Ppil1, Atad3a, Pdp1, Timm8a1, Odc1, Gnai1, Utp6, Tmem97, Ddx18,
Mycn, Atad5, Pla2g2f, Suclg2, Lap3, Trav14d-3-dv8, Xpot, Nolc1, Pdxp, Fancd2, Polr3e, Impa2, Cmss1, Mir18, Pus7, Ndufaf4, Clic6, Rrp12, Spire1, Ptcd3, C1qbp, Kbtbd8, Tsr2, Nop58, Pycr1,
Fabp5, Selenon, Mrto4, Ranbp1, Pnp, Ccne1, Aatf, Rrp15, Cdh17, Rpusd2, Hk2, Pwp2, Thop1, Pglyrp2, Coq2, Lyar, Clhc1, Rrp1b, Myc, Pole2, Pcx, Ticrr, Mthfd1, Exo1, Tnfrsf22,
Rpp40, Gcsh, Shmt1, U2af1, Jchain, Mmachc, Adpgk, Rrs1, Pgm3, Lgr4, Cd74, Lpcat4, Atp10a, Pop1, Kyat3, Aarsd1, Mcm3, Ctps1, Shq1, Nme1, Exosc1, Nup85, Tspan4, Tsr1, Yars2,
Txnrd3, Iars1, Slc7a1, Slc19a2, Dna2, Znrf3, Noc4l, Blm, Slc7a5, Gins1, Cenpi, Gsr, E2f8, Isyna1, Mtap, Ubqln4, Nop16, Hspb8, Tipin, Ttc27, Shmt2, Neto2, Nop2, Eda2r, Cst7,
Rnase12, Sigmar1, Cluh, Wdr77, 2610318N02Rik, Gldc, Usp10, Polr3d, Lrrc42, Tfap4, Mrm1, Rexo2, Polr1b, Pdss1, Crtap, Mcm10, H19, St14, Ercc6l, Gemin5, Snhg16, Tmem119, BC030867, Entpd6, Nefh,
Ccn3, Plxna1, Rpp25, H2-DMb2, Slc1a4, Mthfd1l, E2f6, Chek1, Smyd2, Gnl3, Slc16a14, Ifrd2, Gramd2a, Eif2b3, Utp18, Ccne2, Ltv1, Prkaa2, Trem1, Kirrel1, Selenoi, Lrr1, Noa1, Nifk, Txndc5, Mrps27,
Hspd1, Prps1, Myo19, Snord1b, Gars1, Trip13, Cth, Tnf, Ipo5, Hs3st1, Bop1, Atp23, Psmg1, E2f3, Fkbp5, Ndc1, Akap1, Pold2, Bfsp2, Cdca7, Tsen15, Slc16a6, Nsl1, Ung, Hells,
Tmem41a, Eprs1, Slc25a32, Ergic1, Impdh2, Poglut2, Ssc5d, Acy1, Ahcy, Prim1, Gm6020, Mir17hg, Sdad1, Acaca, Ptgs1, Hsph1, Nt5e, Mecr, Scd1, Trmt61a, Lsm7, Pdxk, Snord52, Dcbld1, Nol6,
Tars1, Hddc2, Pfas, Nup133, Utp4, Fbxo31, Pecr, Nmt2, Focad, Nudcd1, Wdr75, Mettl1, Mcm2, Jpt2, Dut, Hexd, Rcc1, Dusp7, Pole, Mdn1, Snhg5, Grwd1, Nek6, Timcc, Qtrt2,
Alad, Rcl1, Usp36, Smyd5, Frrs1, Ppat, Pinx1, Mrps18b, Dtwd1, Cfap298, Gm266, Tbl3, Timeless, Ran, Lsm2, Lta, Prdx6, Cish, B4galt4, Slc35f2, Snord42b, Dtl, Bola3, Cd2, Mif,
Etv5, Rrp9, Tac4, Hirip3, Cenph, Idh3a, Mcm8, Psat1, Ipo4, Mir92-1, Mcm6, Gpt2, Ca12, Gart, Tmem109, Thg1l, Sh2d2a, Mogs, Slc39a14, Nln, Kat2a, Pprc1, Mir19b-1, Xrcc5, Asns,
Eef1e1, Aven, Adsl, Ftsj3, Fcrl1, Fkbp4, Sult1d1, Snora65, Nup43, Nat10, Actr3b, Arsb, Bcat1, Rgs8, Nt5dc2, Hs3st2, Pus7l, Flt3, Polr3g, Vat1l, Glrx3, Mthfd2, Lipt2, Snord14d, Srd5a1,
Pdia6, Sema7a

Gene list: imatinib DB00619 mouse GSE30883 sample 2523
Study: GSE30883
